METTL27
Homo sapiens, CM4AI KOLF21J CRISPRi Gene Perturbation Atlas, Harmonizome

Up-regulated genes (263):
ABCB11, ABCC3, ACAD8, ACKR1, ACRBP, ACSBG2, ADAM18, ADAM29, ADRA1D, ALKAL1, AMDHD1, AMER3, ANGPT4, ANKRD11, APLNR, ARHGAP11B, ARHGEF38, ARID5B, ARL13A, ARL9, ARMC12, ARMCX6, BANF2, BHLHA9, BHLHE40,
BHMT2, BIN2, BNIP5, BRINP2, BRPF1, C17orf100, C2CD4B, C6orf58, CABP4, CACNA1G, CALHM6, CAPN9, CARD9, CC2D2B, CCDC144A, CCDC92, CCN6, CCR9, CDC37L1, CDH22, CFAP157, CFAP276, CFAP65, CHN1, CHN2,
CHRFAM7A, CLDN12, CLEC5A, CLIC5, CMTM2, CPED1, CRYAB, CSF1R, CXCR6, CYP17A1, DDX43, DEGS2, DNAJB13, DNHD1, DNMT1, DRC1, DRC10, DSC1, ECEL1, EEF2KMT, ENG, ENO2, EPM2AIP1, ERAS, ERVW-1,
ESPNL, EXOSC7, FABP12, FAM163B, FAM180B, FANCD2, FBXW11, FCHSD1, FGD3, FGF16, FGFBP1, FNDC9, FRG2C, FZD1, FZD3, GADL1, GATA2, GCNT4, GCSAML, GJA4, GJB5, GP1BB, GPA33, GPCPD1, GRIN1,
H2AC21, HAUS6, HIF3A, HIPK4, HPS6, HSD3B7, HTR1B, HYI, ICAM1, IFIT2, IFRD2, IGF1, IGFBP7, IGSF10, IL17REL, IL19, IMPG2, ITGA10, ITGAL, IZUMO3, JUNB, KCND1, KCNH3, KIF19, KLF2,
KLF3, KLLN, KLRF1, LCP2, LGSN, LHCGR, LIPH, LOC114841035, LORICRIN, LRRIQ1, MAGIX, MAP1A, MAP2K4, MAPK8IP2, MCHR1, MED28, MEIOSIN, MIA, MITF, MLLT3, MLX, MMUT, MOB3C, MSC, MT1G,
MT1H, MUC6, MYF5, MYH7B, MYO7B, NAPSA, NCR3LG1, NDUFA12, NEU3, NEU4, NLRP1, NME5, NOS3, NR5A1, NREP, NTS, NUDT17, NYAP2, OARD1, OCM, OPLAH, OR2A7, OR2AT4, OR3A1, OR56A1,
OR56A4, OR5H6, OSGIN1, OXA1L, OXT, PADI3, PANO1, PCDHGA12, PDCL2, PHF14, PHTF2, PIGU, PIRT, PIWIL3, PLAAT2, PLEKHS1, PNMA6F, PNMA8B, PON1, POPDC2, PPM1M, PRKCB, PRKN, PSAT1, PTGDR,
PTGDR2, PTGER3, PTGFR, PTH2, PVALEF, RAG2, RASSF6, RIN3, RNF222, RPH3AL, RRH, SAMD5, SAXO4, SCN10A, SELE, SERPINA5, SH2D7, SIX3, SLC25A34, SLC30A10, SLC30A7, SLC46A2, SOST, SPACA3, SPACDR,
SPDYE9, SPNS1, SPRY3, STRIT1, TADA2B, TAF10, TBPL2, TBXA2R, TGM2, THSD1, TM6SF1, TMEM14C, TMEM175, TMPRSS11A, TNMD, TRIM74, TRPV3, TRPV6, TSGA10, TSLP, TSPO2, TTYH2, TUG1, VIRMA, VWF,
WFDC6, WNT4, WNT5B, WNT7B, WT1, ZAR1L, ZC3H11D, ZC3HC1, ZGLP1, ZNF143, ZNF283, ZNG1B, ZPBP
